CPC018 SKB 24H-benzamil hydrochloride-10.0
Homo sapiens, Enrichr library LINCS L1000 Chem Pert

Set type: genes differentially expressed after treatment with a drug or compound
Resource: https://clue.io/

Up-regulated or higher (42):
RAP2A APAF1 ADCY9 ALG8 GOLGA1 CD40 TM4SF1 ATAD2 HNF4A LINC00115 RASGRF1 G6PC2 HNRNPF GALR2 ZNRF4 CALU CYP2C9 CD4 ITGA7 POLR1HASP ZSCAN16 NUDT7 ARHGEF6 ZYX RAB5A
DTNA HAVCR1 KRT5 NRSN2 LDB3 ZRSR2 BBS4 ZSCAN12 PMVK ATP11B ZNF84 NOX4 ZP2 LAMP2 CCNF INAVA ZZEF1

Down-regulated or lower (49):
- CPSF7 (cleavage and polyadenylation specific factor 7)
- DPF2 (double PHD fingers 2)
- APOE (apolipoprotein E)
- BTD (biotinidase)
- ASRGL1 (asparaginase and isoaspartyl peptidase 1)
- COG2 (component of oligomeric golgi complex 2)
- TARBP1 (tRNA guanosine 2 -O-methyltransferase TARBP1)
- ARL3 (ARF like GTPase 3)
- ITGB3 (integrin subunit beta 3)
- E2F4 (E2F transcription factor 4)
- EHD1 (EH domain containing 1)
- ACAA2 (acetyl-CoA acyltransferase 2)
- CREBL2 (cAMP responsive element binding protein like 2)
- CCKBR (cholecystokinin B receptor)
- AP3S2 (adaptor related protein complex 3 subunit sigma 2)
- JMJD7 (jumonji domain containing 7)
- EPHB1 (EPH receptor B1)
- AGRN (agrin)
- H3C11 (H3 clustered histone 11)
- CEP85 (centrosomal protein 85)
- CD320 (CD320 molecule)
- CNOT4 (CCR4-NOT transcription complex subunit 4)
- MEAK7 (MTOR associated protein MEAK7)
- IKBKB (inhibitor of nuclear factor kappa B kinase subunit beta)
- ST3GAL6 (ST3 beta-galactoside alpha-2,3-sialyltransferase 6)
- BCAT2 (branched chain amino acid transaminase 2)
- EIF1 (eukaryotic translation initiation factor 1)
- PMM2 (phosphomannomutase 2)
- CLDN18 (claudin 18)
- ADAM17 (ADAM metallopeptidase domain 17)
- POU5F1P4 (POU class 5 homeobox 1 pseudogene 4)
- RELB (RELB proto-oncogene, NF-kB subunit)
- AASS (aminoadipate-semialdehyde synthase)
- PTPRA (protein tyrosine phosphatase receptor type A)
- DENR (density regulated re-initiation and release factor)
- KYAT3 (kynurenine aminotransferase 3)
- APOF (apolipoprotein F)
- PAGR1 (PAXIP1 associated glutamate rich protein 1)
- APEH (acylaminoacyl-peptide hydrolase)
- NR2F6 (nuclear receptor subfamily 2 group F member 6)
- IFNGR1 (interferon gamma receptor 1)
- HHLA1 (HHLA1 neighbor of OC90)
- PMP22 (peripheral myelin protein 22)
- EPS8 (EGFR pathway substrate 8, signaling adaptor)
- CDK13 (cyclin dependent kinase 13)
- NPBWR2 (neuropeptides B and W receptor 2)
- CNOT7 (CCR4-NOT transcription complex subunit 7)
- CDKN1A (cyclin dependent kinase inhibitor 1A)
- CPNE6 (copine 6)
